Set: Cisplatin-1.17 mg/kg in Saline-Rat-Liver-1d
Species: Rattus norvegicus
Database: Enrichr library DrugMatrix
Set type: genes differentially expressed in rat or human cells and tissues after a compound
Resource: https://ntp.niehs.nih.gov/drugmatrix/

Up-regulated or higher (226):
Gda, Hspa8, Puf60, Hmga2, Nsun2, As3mt, Sparc, Ftcd, Stt3b, C1qa, Cyp2e1, Pitpnb, Cpb2, R3hdm1, Ppp1ca, Shfl, Hacl1, Cyp2c6, HSD3B, Glod5, Acy1, Hp, Acadvl, Mat1a, Glyatl2,
Guk1, Etnk1, Strip1, Alb, Srd5a1, Aldh3a2, Adss2, Olig1, Decr1, Cyp17a1, Cox18, Vegfa, C3, Carhsp1, Mst1, Cnn3, Net1, Dusp3, Tpt1, Insig2, Lrp6, Mag, Galnt2, Foxa2, Mrfap1,
Alcam, Grhpr, Dlc1, Sc5d, Cdv3l1, Popdc2, Tcp1, Rnase4, Fabp7, Serpina3m, Scarb1, Med1, Hrg, Tollip, Sult2a1, Copz1, Vps51, Gc, Slc40a1, Ammecr1l, Sptbn1, Fmo5, Gars1, Cyp1a2, Slc14a1,
Nipsnap3a, Usp38, Eif5, Cyp3a18, F5, Gck, Mrpl50, Ccdc47, Prodh2, Spcs3, Cp, Tmed9, Egln1, Col18a1, Baat, Kdelr2, Mfsd2a, LOC682398, Cxhxorf38, Atp2b1, Mtarc2, Gnb1, Slc6a13, Lgals8, Folr1,
Ephx2, Rbpms2, Gne, Pnp, Cope, Adamtsl4, Cyp51, Txnip, Gucy1b2, Chst10, Nptxr, Rnf19a, Adtrp, Tmem248, Serp1, Azgp1, Cops9, Fam91a1, Pemt, Cyb5a, Atp5mc1, Rapgef4, Banf1, Tnfsf12, Clpx,
Dpp4, Marchf6, Pcbp1, Ca3, Psme4, Sephs2, Acadl, Furin, Amfr, Pck1, Pecr, Wbp1l, C9h2orf69, Idi1, Diaph1, Psmd4, Atp13a1, Baz1b, Cpn1, Txn1, Mrps5, Cpt1a, Paxx, Adora3, Apoa5,
Adh4, Rps3a, Tgoln2, F10, Cisd1, Prelid1, Gadd45a, Lrp1, Scn4a, Dapk1, Cxxc5, Acsl4, Cdh1, Gsta2, Lamp1, Klkb1, Anpep, Tacr1, Prr14, Etf1, Ubl3, Nudt4, Rpl23, Psma4, Nrbp2,
Map4k3, Cyp3a23-3a1, Emc3, Pabir1, Stk38, Cd14, Gstt3, Zfp36l1, Helz2, Rnf128, Rfc1, Inmt, Prkd3, RGD1564906, Cd74, Atp6ap2, Apoe, Dhrs1, Glul, Irf2bpl, Ubqln1, Abcb6, Abhd8, Ibsp, Fcna,
C9, Pts, Sert1, Lrpprc, C13h1orf115, Tmed7, Slc25a30, Aif1, Tsku, Rrp15, Sar1b, Aox1, Acad8, Ubqln4, Abhd2, Serpina3c, Nlgn2, Slco2b1, Retsat, Polr2i, Osgin1, Pnpla2, Eif3h, Tmpo, Mgat3,
Zfp469

Down-regulated or lower (374):
Ndufa3, Col4a1, Apoc1, Ppif, Ahcy, Ca5a, Mrpl17, Samm50, Hsd17b2, Nedd8, Tsc22d1, Pdk1, Cmpk1, Tmem97, Rps6, Fahd2a, Pfdn5, Slc25a25, Pc, Akr1c14, Cox7b, C5l1, Ugt2b15, Lamp2, Gstm1,
Rrp7a, Rpl39, Dnase1l3, Psma6, Selenoh, Itih4, Pdia4, Iah1, Dio1, Mrpl15, Arhgef28, Acsl1, Agxt2, Mrps33, Vps29, Rps5, Fabp1, Fahd1, Apoa2, Cmc1, Apcs, Ces1c, Tbca, Atp5f1a, Rpl10,
Vrk3, Gchfr, SULT1C1, Mrpl9, Sult1e1, Atp5mc3, Asgr1, Plg, Apoo, Micos10, Sypl1, Acox2, Cdc42, Mdh2, Nme1, Ssr2, Rnaset2, Nt5e, Akr1d1, Gldc, Prdx4, Slc25a20, Lage3, LOC498277, Tmem256,
Mrpl11, Alad, Pgrmc1, Ndufv2, Ctsh, Dpys, Pdk2, Rcbtb2, Myo1b, Ebpl, Echs1, Csrp1, Cfi, Nme2, Tspan12, Pop5, Pxmp4, Bsg, Cbs, Perp, Vdac2, Psmb2, Khk, Rdh11, Idh3g,
Rps10, Acads, Pon1, Ndufb8, Rpl10a, Timm8a1, Hal, Cth, Sdhd, Clec4f, Tram1, Rpl6, Sigmar1, Cisd3, Hsbp1, Atp5f1d, LOC120101643, Pbld1, Pmvk, Selenop, Nfib, Ciao2a, Smim14, Srsf5, P4hb,
Eci3, Map2k5, Kynu, Reep6, C4bpb, Timm13, Csad, Tat, Tubb4b, Phpt1, Etfb, Sod1, Rps20, Enpp2, Cbr4, Eef1b2, Adh1c, Marveld1, Adi1, Bckdhb, Fth1, Amacr, Serpind1, Uqcrc2, Arg1,
Mgst1, Calm2, Rcl1, Pdcd6, Cdo1, Hikeshi, Oaf, Mrps16, Rab38, Gls2, Rpl12, Gbe1, Wdr83os, Pgap6, Gcgr, Gdi2, Mrpl27, St3gal6, Slc25a3, Wfdc2, Babam2, Psmb4, Uqcrh, Ndfip1, Nedd4,
Atp5pb, Tuba1b, Stac3, Nudt7, Nr0b2, Rnf130, Rpl32, Ndufs7, Selenow, Timm10, Ces1e, Ugp2, Comt, Psma5, Sdf2l1, Ndufb10, S100a16, RGD1565157, Kmo, Mpc1, Rps19, Fbxo9, Hsd17b10, Rdh16, Ube2j2,
Depp1, Scp2, Sult1a1, Vtn, Atp5f1c, Raly, Nubp1, Lyplal1, Fst, Fgb, Tmbim6, Vkorc1, Agt, Cycs, Sqor, Avpr1a, Mtarc1, Cyp2c22, Atp5mc2, Ctsc, Gnmt, Atp5mf, Vdac3, Crem, Mrpl14,
Ugdh, Pth2r, Cyp2a2, Mtch2, Abcb11, Acadm, Orm1, Canx, Slco1a1, Cd302, Prdx1, Maob, Secisbp2l, Cyp2c11, Rack1, Adipor2, G6pc1, Stard10, Ndufaf8, Slc25a10, Fasn, Atp6v0b, Gckr, Slc38a3, Rpl35a,
Selenof, Mrps23, Sec22b, Immt, Hacd2, Erp29, Fah, Rarres2, Bltp1, Cyp7a1, Pigr, Serpina10, Tmem50a, Uqcc2, Msrb1, Esd, Cpq, Slc22a18, Pccb, Ddc, G0s2, Ephx1, Hibadh, C4bpa, Haao,
Hspe1, Tst, Ssna1, Hspb8, Havcr1, Pfdn1, Fads2, Slc27a2, Tfam, Fbp1, Pklr, Bkgd, Ivd, Dstn, Rab5if, Isca2, RGD1561181, C18h18orf32, Txndc15, Rbis, Ethe1, Tmem14c, Rpsa, Swi5, Rnls,
Tm4sf4, Slc31a2, Asgr2, Mpst, Masp2, Adhfe1, Hao2, Rps11, Klf15, Timm23, Cd1d1, Ndufb11, Rpl29, Txndc12, Tmem254, Prph, Pdia3, Mterf4, Shmt2, Pgk1, Cdc50a, Me1, Sdhb, Acaa2, Dhrs3,
Lactb2, Pfkfb1, Itih3, Rps17, Icam1, Cldn3, Nit2, Fkbp11, Aqp5, Gamt, Cd63, Polr2g, Psmb7, Fads1, Ldha, Psmg1, Ndufb5, Myh9, Dgat2, Gjb1, Hoga1, Tmed2, Atp5po, Aadac, Mcee,
Urah, Pttg1ip, Otc, Cox5a, Slc19a2, Kdelr1, Commd6, Acly, Sec11c, Ccl6, Ldhal1, Slc37a4, Hsd17b6, Grpel1, Hadh, Rps8, Slc2a2, Epcam, Suclg1, Dnajc3, Slc22a7, Dcxr, Rida, Prdx2
